Organism: Homo sapiens
Source: Enrichr library LINCS L1000 Chem Pert
Set type: genes differentially expressed after treatment with a drug or compound
Resource: https://clue.io/

Up-regulated or higher (25):
- MAGEA6 (MAGE family member A6)
- TIPARP (TCDD inducible poly(ADP-ribose) polymerase)
- PNMA8A (PNMA family member 8A)
- MAGEA12 (MAGE family member A12)
- CADM1 (cell adhesion molecule 1)
- PDGFC (platelet derived growth factor C)
- CPVL (carboxypeptidase vitellogenic like)
- MAGEA5P (MAGE family member A5, pseudogene)
- MAGEA11 (MAGE family member A11)
- IGFBP2 (insulin like growth factor binding protein 2)
- SERPINA5 (serpin family A member 5)
- ALDH1A1 (aldehyde dehydrogenase 1 family member A1)
- CFI (complement factor I)
- PAM (peptidylglycine alpha-amidating monooxygenase)
- LEF1 (lymphoid enhancer binding factor 1)
- FBXO21 (F-box protein 21)
- MAGEA4 (MAGE family member A4)
- GSTM3 (glutathione S-transferase mu 3)
- MAOB (monoamine oxidase B)
- NPTX2 (neuronal pentraxin 2)
- MAGEA3 (MAGE family member A3)
- DLD (dihydrolipoamide dehydrogenase)
- PRAME (PRAME nuclear receptor transcriptional regulator)
- PRKAR2B (protein kinase cAMP-dependent type II regulatory subunit beta)
- NOTCH2 (notch receptor 2)

Down-regulated or lower (27):
- ACTA2 (actin alpha 2, smooth muscle)
- ACTG2 (actin gamma 2, smooth muscle)
- AKR1B10 (aldo-keto reductase family 1 member B10)
- AURKA (aurora kinase A)
- BASP1 (brain abundant membrane attached signal protein 1)
- CCNB1 (cyclin B1)
- COL1A1 (collagen type I alpha 1 chain)
- COL3A1 (collagen type III alpha 1 chain)
- COL5A1 (collagen type V alpha 1 chain)
- FABP4 (fatty acid binding protein 4)
- FABP5 (fatty acid binding protein 5)
- HSD17B2 (hydroxysteroid 17-beta dehydrogenase 2)
- JADE2 (jade family PHD finger 2)
- KYNU (kynureninase)
- PLN (phospholamban)
- PXDN (peroxidasin)
- RGS5 (regulator of G protein signaling 5)
- SATB1 (SATB homeobox 1)
- SCGB1D2 (secretoglobin family 1D member 2)
- SCGB2A1 (secretoglobin family 2A member 1)
- SCGB2A2 (secretoglobin family 2A member 2)
- SFRP4 (secreted frizzled related protein 4)
- TAGLN (transgelin)
- TBC1D31 (TBC1 domain family member 31)
- TMSB15A (thymosin beta 15A)
- TOX3 (TOX high mobility group box family member 3)
- ZNF423 (zinc finger protein 423)

Gene list: LJP005 SKBR3 3H-AS-601245-0.37
